# BD-81-FB30_0.1uM

Organism: Homo sapiens
Source: Harmonizome dataset NIBR DRUG-seq U2OS MoA Box Gene Expression Profiles
Set type: drug perturbation
Association: gene-drug perturbation associations by differential expression of gene following drug perturbation
Measurement: gene expression by RNA-seq

Dose=0.1uM (Novartis)

Increased expression (10):
MYL12B, SF3B6, RPS16, RPL32, ZNF90, PPDPF, NT5DC2, PSMB7, PFDN2, RNF181

Decreased expression (10):
- TPI1 (triosephosphate isomerase 1)
- AP2A2 (adaptor related protein complex 2 subunit alpha 2)
- SLC67A1 (solute carrier family 67 member 1)
- RFC4 (replication factor C subunit 4)
- ZNF740 (zinc finger protein 740)
- C21orf58 (chromosome 21 open reading frame 58)
- HSPB2 (heat shock protein family B (small) member 2)
- SERF2 (small EDRK-rich factor 2)
- SMG1 (SMG1 nonsense mediated mRNA decay associated PI3K related kinase)
- GGA1 (golgi associated, gamma adaptin ear containing, ARF binding protein 1)
